# MAP1A

Organism: Homo sapiens
Source: Enrichr library LINCS L1000 CRISPR KO Consensus Sigs
Set type: genes differentially expressed after knockdown, knockout, mutation or overexpression of the named gene
Resource: https://maayanlab.cloud/sigcom-lincs/#/Download

Up-regulated or higher (242):
ACP5, ADD3, AKR7A2, AKR7A3, AMIGO2, APOBEC3B, AQP3, ARMCX3, ATF3, BAMBI, BBOX1, BHLHE41, BPHL, BST2, BTG3, BUD23, CAPN3, CASP10, CASP8, CCDC6, CCL20, CCN1, CCN2, CD82, CDH6,
CEACAM5, CFB, CHL1, CLDN10, CLDN4, CLIC5, COG7, COL10A1, COL11A1, CPA4, CRABP2, CRISP3, CSPP1, CYP1B1, CYP27B1, CYP4B1, DEFB1, DIPK1A, DLC1, DLX2, DNAJA3, DNAJC12, DOCK10, DPYSL3, EDNRA,
EGR1, EIF2S3, ELF3, ELF5, ENC1, EYA2, FAM171A1, FHIT, FN1, FOLR1, FUS, FXYD3, FXYD5, FZD6, GABRP, GALNT6, GAS1, GATA2, GATM, GCH1, GDF15, GGT1, GIMAP4, GMPR, GNAS,
GNG11, GNPTAB, GPNMB, GPRC5A, GPRC5B, GSDME, HERC5, HERC6, HMGCS1, HOXC6, IARS2, IER2, IFI44, IFI44L, IFIT1, IFIT3, IGFBP2, IKBKE, IL6R, IL7R, INPP4B, ITK, JCHAIN, KAT2B, KLF2,
KLHL27, KLK10, KLK7, KRT5, KRT6A, KRT6B, LAPTM4B, LGALS1, LGALS2, LIF, LIMS1, LRRC17, LY6E, LYPD1, MAGEA1, MAGEA12, MAGEA3, MAGEA6, MAP2K3, MARCKSL1, MEIS2, MICAL2, MME, MNAT1, MSLN,
MUC16, MXRA7, NBL1, NEDD4, NFKBIE, NLRP2, NME6, NOX4, NPR3, NR2F1, NR2F2, NRIP3, NSG1, NTRK2, NUPR1, NVL, NXN, OAS1, OAS2, OAT, OGFOD1, OLR1, OPTN, OSBPL10, OXTR,
PAPSS2, PARD3, PDE4B, PDGFC, PDZD2, PDZK1IP1, PEG10, PELI1, PGGHG, PHACTR4, PHLDA1, PHTF2, PLAC8, PLAT, PLCL1, PLEKHA5, PLXNC1, POU2AF1, PRKCA, PRR5L, PRSS8, PTX3, QPCT, RAB21, RAI14,
RASGRP1, RCOR3, RGS13, RIPOR2, RPL36, RRAS2, RSAD2, RTP4, S100A2, SERPINB2, SFRP1, SGCE, SIRT3, SLC12A1, SLC16A4, SLC34A2, SLC44A4, SLC5A1, SLC5A6, SLF2, SOBP, SP140L, SPAG16, SPARC, SPINK5,
SPRR1B, SPRR2B, SST, ST6GALNAC5, STK32B, SUPV3L1, SUSD4, TACSTD2, TBX2, TFAP2C, TFPI, TFPI2, TGFB1I1, TIMP1, TIMP3, TLE4, TM4SF1, TM7SF3, TMEM158, TMEM255A, TMEM268, TNFSF10, TPM2, TRIB2, TRIM14,
TRIM38, TSPAN31, TYRP1, UPK1B, URI1, VIM, VTCN1, WT1, WWC1, XPNPEP1, YME1L1, YTHDF1, ZBTB43, ZFP36L1, ZMAT3, ZNF264, ZNF512B

Down-regulated or lower (246):
ABAT, ABCC3, ABHD6, ACD, ACKR3, ACSL1, ACTC1, ADAM28, ADGRG2, ADI1, ADIRF, AGR2, AKR1B10, AKR1C1, AKR1C2, AKR1C3, ANGPTL4, ANKRD49, AP5M1, APCS, APMAP, APOC2, ARHGAP45, ASGR1, ATP1A2,
ATP2B2, ATP8A1, BASP1, BEX1, BGN, BID, C1QB, CA2, CALB2, CAV1, CAV2, CCL4, CCNB1, CD14, CD163, CD320, CD93, CDA, CDK2AP2, CDO1, CEBPA, CENPX, CES1, CFH, CFHR2,
CIAO3, CLCA1, CNPY3, COL15A1, COQ8A, COX7A1, CP, CPE, CPT1A, CSF1R, CST3, CTSG, CTSZ, CUX2, CX3CR1, CXCR4, CYBA, DHDDS, DHRS9, DKK4, DLG5, EDN3, EEF1A2, EHBP1, ELOVL5,
ENO2, ENPP2, EPHB2, F12, F13A1, F2RL1, FADS1, FAM107A, FASN, FCER1G, FCGBP, FERMT1, FGL2, FKBP5, FMOD, FPR1, FRS2, FUT9, FZD5, GALNT12, GAP43, GAS7, GCLM, GFAP, GLA,
GLUL, GOLGA8A, GOLGA8H, GPX2, GPX3, GRB14, GRIA2, GSTT1, HEBP2, HGD, HHEX, HILPDA, HLA-DPA1, HLX, HMGB3, HOMER2, HSD11B1, HSD17B4, HSPB8, HTATIP2, HYOU1, IGFBP4, IGFBP5, IL1R1, IL1R2,
INA, INHBB, INSM1, IRS1, IRS2, ITGA5, ITGB2, ITIH2, KIAA0232, KIF1B, KRT19, LASP1, LBP, LEFTY1, LGALS4, LIMCH1, LIPG, LPCAT1, LRP4, LYVE1, MAN2A1, MAOA, MAP2K5, MAP2K6, MBP,
MGLL, MGST3, MKNK1, MMP3, MNDA, MS4A4A, MS4A6A, MSRB1, MT3, MUC2, NCOA6, NDRG1, NEFH, NMB, NPTX2, NRCAM, NUDT11, OLFM1, OXA1L, PCDH17, PCNA, PEG3, PGD, PLA2G2A, PLEK2,
PLK1, PLOD2, PLPP3, PNKP, PRL, PROCR, PTPN2, PWP1, RAMP1, RARRES2, RB1, RBPJ, RCAN2, RELN, RNASE2, RPS5, RTN1, RUNX1, SDC2, SELENOF, SELENOP, SERPINA1, SETBP1, SH3BP4, SHTN1,
SLC12A7, SLC1A3, SLC22A1, SLC38A1, SLC39A14, SLC46A3, SLIT2, SLN, SMARCB1, SMC1A, SNAP25, SNX7, SORD, SPARCL1, SPEN, SPINT2, SPON2, ST18, STC1, STEAP1, STMN2, STOM, SYNRG, TBXAS1, TDO2,
TF, TFF1, TFF3, THBS4, TKT, TMEM176B, TMEM47, TMSB15A, TPD52L1, TPO, TSPAN13, TST, TYROBP, UCHL1, UGT2B4, VPS72, VSIG4, VSNL1, WIF1, ZIC1, ZNF423
